Organism: Homo sapiens
Source: DSigDB
Evidence: expression signature from Connectivity Map microarrays

Down in HL60 cells (562):
ACAA2, ACAT2, ACD, ACTR10, ADAT1, ADCY7, ADM, ADORA2B, ADPRM, ADSL, ADSS2, AGGF1, AIMP2, AK2, ALDH3A2, ALOX5, AMPD3, ANGEL2, ANKRD46, ANXA4, AP5M1, APPBP2, ARHGEF40, ARMC8, ARMCX5,
ARRB1, ASF1A, ATMIN, ATP10A, BAX, BBS10, BCL11A, BHLHE40, BNIP3, BRCA1, BRCC3, BRD3OS, BRIP1, C17orf75, C2orf68, C6orf120, C7orf25, C9orf40, CACNA2D3, CALHM2, CAMLG, CAMSAP1, CASP2, CBFA2T3, CBR1,
CBR4, CBY1, CCDC51, CCL2, CCNA1, CCNE1, CCNE2, CCR2, CCT2, CD300A, CD44, CD58, CD69, CDC123, CDC16, CDC7, CDKN2C, CEBPA, CEBPD, CEBPE, CEL, CENPI, CEP68, CES2, CHAC1,
CHST12, CIDEB, CITED2, CLCN3, CNPY2, COA7, COG2, COPA, COX20, CR1, CREBL2, CRYBG3, CTBP2, CTC-338M12.4, CUTC, CX3CR1, CYP2R1, CYREN, CZIB, DAG1, DARS2, DCLRE1A, DCUN1D4, DDIT4, DDX28,
DENND2D, DET1, DGCR8, DHRS1, DICER1, DIMT1, DISC1, DNAAF2, DNAJC17, DPH5, DPY19L2P2, DPYSL2, DSCC1, DUSP6, DUSP7, DYNC2LI1, DYNLT1, EAF2, EFL1, EHD4, EIF2B3, EIF2S3, EIF3A, EIF4B, EIF4ENIF1,
ELK3, ELOVL6, EMC2, EMP1, ERI2, ERLIN1, EXOG, EXOSC2, EXOSC4, EXOSC7, EXOSC8, F8A1, F8A2, F8A3, FAM13A, FAM216A, FAM86B1, FAM86B2, FAM86C1P, FAM86DP, FAM86FP, FANCF, FANCL, FBXL14, FBXO16,
FBXO9, FBXW2, FCGR2B, FEM1B, FLI1, FPGT, FRAT1, FUT4, FUT7, FYN, GART, GATA2, GEMIN2, GEMIN4, GEMIN6, GLRX, GLRX2, GLT8D1, GLUL, GNB5, GOLGA6L10, GOLGA6L3P, GOLGA6L4, GOLGA6L5P, GOLGA6L9,
GPALPP1, GRAMD4, GRSF1, GTF2E1, GYG1, H3-3A, H3-3B, HEATR3, HECTD3, HERC5, HILPDA, HIRA, HK2, HLTF, HNRNPDL, HPS6, HSPA8, IFI16, IFT25, IKZF1, INAVA, INPP1, INSIG2, INTS5, IRF8,
ITGB3BP, IVNS1ABP, JADE2, JRKL, KANK2, KBTBD11, KCTD12, KEAP1, KIAA0485, KIF22, KLF11, KLHL23, KNOP1, KRCC1, KRIT1, LAIR1, LCMT2, LETMD1, LGALS8, LIAS, LINC00339, LOC100506403, LOC101060363, LONRF1, LRRC8D,
LTB, LXN, LYST, MACIR, MAN1A2, MAN1C1, MARCHF8, MAT2A, MCM3AP-AS1, MCMBP, MED7, MEN1, METTL1, METTL13, METTL3, MGAT1, MGAT4B, MIA3, MINPP1, MIR1236, MIR1306, MIR4738, MIR612, MIS18A, MKKS,
MLH1, MLYCD, MNS1, MOCS2, MORC2, MPHOSPH9, MRPL15, MRPL17, MRPL58, MRPS31, MRS2, MSH2, MSH6, MSRB1, MSTO1, MSTO2P, MTAP, MTCL2, MTFR1, MTMR4, MUTYH, MYC, N4BP2L2, NAE1, NAGK,
NCF1, NCF1B, NCF1C, NCF2, NCF4, NDRG1, NEAT1, NEK1, NELFE, NETO2, NFE2, NFX1, NIPA2, NKAPD1, NLE1, NLRX1, NMD3, NMI, NMRK1, NOD1, NOL12, NOL7, NOP16, NPIPB3, NSMCE4A,
NSUN5, NSUN5P1, NSUN5P2, NT5C1B-RDH14, NUDT13, NUDT6, NUFIP1, NUP37, NUP98, OIP5, ORC3, ORC5, OSGEPL1, OXLD1, OXSM, PAAF1, PAFAH1B1, PAGR1, PAIP1, PAK1IP1, PALB2, PALM2AKAP2, PATZ1, PAXIP1, PCMTD2,
PCYOX1L, PDCD2, PDCD5, PDE3B, PDGFA, PDS5B, PDSS1, PECAM1, PELO, PER2, PEX1, PEX11B, PEX12, PGM3, PGRMC2, PHOSPHO2-KLHL23, PIGV, PIK3C2B, PJA1, PLAU, PLEKHA2, PLEKHO1, PLIN2, PNISR, PNMA1,
POGK, POGLUT1, POGLUT2, POLDIP2, POLI, POLR1E, POLR1G, POLR1HASP, POP1, POP5, PPIA, PPP1R3D, PRDM13, PRDM4, PRIM1, PRKD3, PRMT2, PRMT5, PRR3, PSMA2, PSMD4, PSME4, PSMG1, PTCH1, PUS3,
PUS7L, PWP1, RAC2, RAD17, RAD51C, RAD51D, RANBP2, RBL2, RBM12, RBM12B, RBM4B, RCL1, RDH14, REEP1, RFC3, RFXAP, RGS1, RGS10, RGS13, RGS16, RHOBTB1, RHOBTB2, RHOBTB3, RHOF, RHOQ,
RIOX1, RIOX2, RMDN1, RMND1, RPP40, RRM2, RRP7A, RRS1, RSAD1, RUNX1, RWDD2A, RWDD2B, S100PBP, SACS, SAMM50, SCAMP1, SCML1, SCO2, SERPINB1, SETD6, SGF29, SH2D3C, SLC25A32, SLC2A14, SLC2A3,
SLC2A5, SLC37A4, SLC5A3, SLITRK5, SLK, SMAD1, SMAD6, SMIM8, SNORD14C, SNORD14D, SOBP, SOX4, SP100, SPC25, SPDL1, SQLE, SRD5A1, SRSF1, SRSF3, SRSF7, SRSF8, SSH1, ST6GAL1, ST6GALNAC4, STAMBP,
STARD7, STX7, SYK, SYNCRIP, SYNE3, SYNJ2, TAF9B, TASOR, TBC1D30, TBC1D9, TCEA2, TEFM, TFB1M, TGFBRAP1, TGIF1, THAP11, THAP4, TIA1, TIMM9, TJP2, TK2, TLE1, TM2D3, TMA16, TMEM177,
TMEM186, TMEM243, TMEM43, TMEM45A, TMPO, TNF, TNFAIP1, TNFRSF21, TOM1L1, TPM4, TRAC, TRAF3IP3, TRAJ17, TRAK2, TRAV20, TRIB2, TRIB3, TRIM27, TRIM66, TRIOBP, TRMT1L, TRMT61B, TSEN2, TSNAX-DISC1, TSPYL4,
TSR1, TST, U2SURP, UBE2I, UBL4A, UBR7, UFL1, URB2, URI1, USP9X, UTP14A, UTP14C, UTP25, VIPAS39, VPS13A, VPS37A, WDR1, WDR3, WDR41, WDR43, WDR5B, WDR74, WSB1, WT1, WT1-AS,
WTAP, XPA, XRCC1, YME1L1, ZBED5, ZBED8, ZBTB14, ZC3H14, ZFAND1, ZFP36L2, ZMIZ1, ZNF133, ZNF141, ZNF200, ZNF23, ZNF248, ZNF277, ZNF302, ZNF32, ZNF33B, ZNF37A, ZNF395, ZNF45, ZNF529, ZNF536,
ZNF587B, ZNF589, ZNF623, ZNF7, ZNF74, ZNF780A, ZNF780B, ZSCAN32, ZW10, ZWILCH, ZXDC, ZYX

Up in HL60 cells (432):
ABAT, ADNP2, AGPAT4, AKAP10, AKAP8L, AKAP9, AKIRIN1, AMD1, AMMECR1, ANKRD12, ANP32E, AP1G1, AREG, ARFGEF2, ARHGAP19, ARHGAP26, ARHGEF7, ARID3B, ARID5B, ARIH1, ARK2N, ARL4A, ARPP19, ATF7IP, ATP1B1,
ATP6V1G2-DDX39B, AVL9, B9D2, BAG4, BCL3, BIN3-IT1, BIRC3, BPNT2, BPTF, BRAP, BRD4, BTBD18, BTG2, BTN2A1, BUB1, C21orf91, CASP1, CASP4, CBLL1, CBX4, CCDC88C, CCL20, CCL4, CCNL2, CCNT1,
CCNT2, CD47, CD83, CDC27, CDKN2AIP, CELF1, CENPC, CEP135, CEP43, CHD8, CHTOP, CKS2, CLEC4A, CLK1, CLK4, CLPB, CNOT3, CNOT4, COQ10B, COX4I1, CRCP, CREB1, CREM, CRK, CSNK1A1,
CTSK, CWC25, CXCL2, CXCL3, CYLD, DACH1, DAPP1, DCAF15, DCP1A, DDX39B, DDX3X, DDX52, DEFB1, DENND1A, DHX29, DIDO1, DIS3, DOCK10, DOHH, DOLPP1, DPP8, DR1, DYNC1LI2, EEA1, EED,
EFNB2, EGLN1, EGR1, EGR2, EGR3, ELOB, EP300, ERCC6, ERO1B, ETNK1, ETS2, FAF2, FAM193B, FAM53C, FAN1, FASTKD2, FASTKD5, FBRS, FBXO3, FCAR, FLCN, FOS, FOSB, FOSL2, G0S2,
GABPB1, GADD45B, GBF1, GCH1, GCOM1, GEM, GMEB2, GOLT1B, GON4L, GPATCH2, GPN2, GPR107, GRB10, GUSBP3, GUSBP9, H1-10, H2AC7, H3C1, H3C10, H3C11, H3C12, H3C2, H3C3, H3C4, H3C6,
H3C7, H3C8, HBEGF, HBP1, HBS1L, HELZ, HIC2, HIVEP1, HNRNPD, HUS1, ID2, ID2B, IER3, IER5, IFIH1, IL1A, IL1B, IL1RN, IL6ST, INTS6, IP6K2, IRF2, ITCH, ITSN2, JUNB,
KANSL1L, KAT6A, KDM2A, KDM5A, KDM6A, KDM6B, KHDRBS1, KIF18A, KIF3B, KLF4, KLF6, KLHDC10, KLHL20, KLHL24, KMT2B, KPNA4, KRT10, LAMTOR3, LARP4B, LARS2, LAX1, LDLR, LIN7C, LINS1, LOC100129518,
LOC100506403, LOC100630923, LOC100653061, LOC100996792, LOC157562, LOC441155, LONRF3, LRCH3, LRIG2, LRRC37A3, MAD2L1BP, MAFF, MAP2K3, MAP4K3, MARK2, MARS1, MAU2, MBD4, MCL1, MCTP1, MED1, MICOS10P1, MKI67, MON1B, MORC3,
MTF1, MTF2, MTMR3, MYZAP, NAB1, NACA, NCOA2, NCOA3, NDUFB8, NECAP1, NFAT5, NFKB2, NFKBIA, NFKBIE, NFYA, NFYB, NGLY1, NIPBL, NMT1, NOTCH2NLA, NPC1, NR2C2, NR4A1, NR4A2, NR4A3,
NRAS, NRF1, NUP58, NUP98, OGA, OGFRL1, OLR1, OVGP1, PAFAH1B1, PANK4, PCBP2, PCIF1, PDE4B, PDS5B, PDSS2, PHACTR1, PHLDA1, PHLPP1, PIAS1, PLAGL2, PLCB4, PLEKHO2, PMAIP1, PML, PNISR,
POLDIP3, POLR2M, POMZP3, POU2F1, PPM1E, PPP1R15A, PPP2R1B, PPP2R2A, PPP4R2, PPP4R3A, PRDM10, PRKD2, PRKRIP1, PSEN1, PSPC1, PTGS2, PTX3, PUM1, RAB1B, RAB22A, RAB2A, RAD54L2, RARA, RBBP5, RBM15,
RBM4, RBM48, RBM5, RC3H2, RCOR3, REL, RELB, RFWD3, RIT1, RNF111, RNF41, RPA4, RSF1, RSRC2, RUNX1, SAFB2, SAMSN1, SAT1, SCAF8, SCG5, SDF2, SEC24A, SEMA3A, SETD2, SFPQ,
SFT2D3, SGK1, SIK3, SIRT1, SKIL, SLC15A2, SLC25A44, SLC35A2, SLC39A4, SMC4, SMG5, SMIM7, SMURF1, SNIP1, SNORD84, SNX11, SNX16, SOD2, SON, SOS1, SP2, SPATA2, SPRY4, STAM, STK17B,
STRN4, STX6, SUGP2, TAF1A, TAF9B, TANK, TAP1, TAS2R10, TBC1D2B, THAP1, THAP3, THBS1, TIGAR, TIMM22, TIPARP, TM2D1, TMEM156, TMEM222, TMEM242, TMEM87A, TNFAIP3, TNFAIP6, TNFRSF10B, TOB2, TRAPPC10,
TRAPPC14, TRIB1, TRIM13, TRIM38, TRIP11, TSC22D2, TSPAN13, TUFT1, TWF1, TXNIP, TXNL4B, UBAP1, UBXN1, UBXN7, UFM1, UGCG, UPF1, UPF2, USP15, VCPIP1, VCPKMT, WAC, WASL, WBP4, WDR33,
WIPF2, XPO4, YES1, YRDC, YTHDF3, ZBTB11, ZBTB17, ZBTB40, ZBTB43, ZC3H11A, ZC3H12A, ZC3H7A, ZFAND5, ZMYM5, ZNF134, ZNF143, ZNF148, ZNF230, ZNF236, ZNF24, ZNF264, ZNF267, ZNF277, ZNF281, ZNF335,
ZNF430, ZNF451, ZNF468, ZNF592, ZNF669, ZNF764, ZP3

Down in MCF7 cells (652):
ABHD10, ACP6, ADARB1, ADAT1, ADO, AGGF1, AKR1A1, ALAS1, ALCAM, AMACR, AMIGO2, ANGEL2, ANKEF1, ANKRA2, ANKRD36B, ANKRD46, ANKRD49, ANKRD6, ANKZF1, ANP32A, APAF1, APBB2, APPL1, ARHGEF9, ARMC8,
ARMCX1, ARMCX5, ASB13, ASF1A, ASTE1, ASTN2, ATG5, ATMIN, B3GNT2, BATF, BBS10, BBX, BLM, BRCA1, BRCA2, BRD3OS, BRINP3, BRMS1, C17orf75, C1QTNF3, C1QTNF3-AMACR, C2CD5, C6orf120, C7orf25, C8orf44-SGK3,
C9orf78, CADPS2, CAMSAP1, CAMSAP2, CAMTA1, CANT1, CARD10, CARS1, CASP8, CBR3, CBR4, CCDC15, CCDC51, CCDC90B, CCNA2, CCNE2, CCNF, CDC123, CDC16, CDC7, CDK8, CDKN2C, CENPI, CEP57, CEP63,
CEP68, CEP83, CES2, CETN3, CHST15, CLCN3, CLDN9, CLMN, CNPY2, COG2, CPOX, CPT2, CRYBG1, CRYZL1, CSK, CSRNP2, CTC-338M12.4, CYREN, DARS2, DCLRE1A, DCUN1D4, DDIT4, DDX28, DDX50, DENND10,
DENND10P1, DENND2D, DET1, DFFB, DGCR8, DHDDS, DIP2C, DIPK1A, DNAAF2, DNAJA3, DNAJC16, DNAJC17, DNAJC24, DNMT3B, DOLK, DROSHA, DSCC1, DUS2, DUSP7, DYNC2LI1, ECHDC3, ECI2, EEF2KMT, EFL1, EGR3,
EHD3, EIF2B3, EIF3A, EIF4ENIF1, EIF5, ELF3, ELK3, ELL3, ELOA, ELP1, EMC2, ENOX2, EOLA1, EOLA2, EP400, EPS15, EPS15L1, ERCC5, ERCC6L, ERI2, ERLIN1, ESS2, EXOSC7, EXT1, F8A1,
F8A2, F8A3, FADD, FAIM, FAM216A, FAM50B, FAM86B1, FAM86B2, FAM86C1P, FAM86DP, FAM86FP, FANCF, FANCG, FANCL, FAR2, FASTKD3, FBXL4, FBXO38, FBXO9, FBXW2, FEM1B, FEZ1, FHOD1, FICD, FJX1,
FKTN, FLAD1, FPGT, FUT8, FYCO1, FZD1, FZD3, GABPB1-IT1, GCA, GEMIN2, GEMIN4, GEMIN6, GLMN, GLRX2, GLT8D1, GOLGA1, GOLGA3, GOLGA5, GOLGA6L10, GOLGA6L3P, GOLGA6L4, GOLGA6L5P, GOLGA6L9, GOLIM4, GOSR1,
GPALPP1, GREB1, GRSF1, GTF2E1, GTF2H2, GTF2H2B, GYG1, H3-3A, H3-3B, HEATR3, HEATR6, HEXIM1, HIBCH, HIRIP3, HMBS, HMGN4, HNRNPDL, HOXB7, HOXC6, HPF1, HPS6, HSPA1A, HSPA1B, HSPBAP1, ICE2,
IDH1, IFIH1, IFIT5, IFRD1, IFT38, IKBKB, IMPACT, INTS3, INTS5, IRX4, ITPKB, IVNS1ABP, JADE2, JAK2, JRKL, KANK1, KANK2, KHNYN, KIF11, KLF11, KLHDC2, KLHL23, KLHL27, KLHL9, KNOP1,
KRCC1, KRIT1, LARP4B, LCMT1, LCMT2, LGR4, LHX2, LIAS, LIPT1, LMCD1, LMNB1, LOC100287590, LOC100996724, LOC100996761, LOC202181, LOC81691, LRBA, LRP8, LRRC8D, MACF1, MACIR, MACROH2A2, MAGEH1, MAGI1, MAK16,
MAMLD1, MAN1A2, MAP3K7, MAP6D1, MAP7D3, MAPKAPK5-AS1, MARCHF6, MAT2A, MATN2, MAX, MBD4, MCM3AP-AS1, MCMBP, MDC1, MEAK7, MED18, MED7, MEIS1, MEN1, METTL1, METTL13, METTL3, METTL5, MGAT5, MICAL2,
MID1, MIEF1, MIR1236, MIR1306, MIR4680, MIR4738, MKKS, MKS1, MLH3, MLYCD, MNS1, MOCOS, MOCS2, MORC2, MPPED2, MREG, MRM2, MROH7, MROH7-TTC4, MRPL39, MRPL46, MRPL58, MRPS11, MRPS18B, MRPS31,
MRS2, MSTO1, MSTO2P, MTCL2, MTHFSD, MTIF2, MTMR4, MTR, MTSS1, MYB, MYBL1, MYC, MYD88, NAGK, NAP1L2, NAT1, NEBL, NEDD9, NEK3, NELFE, NF2, NFX1, NGLY1, NINL, NKAPD1,
NLE1, NMI, NOL12, NOL3, NOL8, NOP14, NR1H3, NSD1, NSMCE4A, NSUN5, NSUN5P1, NSUN5P2, NT5C1B-RDH14, NTAQ1, NUDT2, NUDT6, NUFIP1, OCEL1, ORC3, ORC5, OSBPL1A, OTUD4, OXLD1, OXSM, PAAF1,
PAFAH1B1, PAGR1, PAIP1, PAK1IP1, PALB2, PAN2, PARP4, PATZ1, PCDHA1, PCDHA10, PCDHA11, PCDHA12, PCDHA13, PCDHA2, PCDHA3, PCDHA4, PCDHA5, PCDHA6, PCDHA7, PCDHA8, PCDHA9, PCDHAC1, PCDHAC2, PCF11, PCMTD2,
PCYOX1L, PDCD11, PDCD2, PDCD4, PDCD5, PDCD6, PDE4DIP, PDGFA, PDS5B, PDSS1, PDZK1, PDZRN3, PELO, PEX1, PEX11B, PHOSPHO2-KLHL23, PIGV, PIK3R1, PIK3R4, PJA1, PMS1, PMS2, PMS2CL, PNISR, PNMA1,
PNN, POGK, POLD3, POLE2, POLG2, POLI, POLQ, POLR1E, POLR3B, POP1, PPID, PPOX, PPP1R3D, PPP6R1, PRDM4, PRIM1, PRKX, PRKY, PRMT2, PRMT7, PRORP, PRPF4, PRR15L, PRR3, PSMA2,
PSME4, PSMG1, PSPH, PTCD2, PTPN3, PUS7L, PWP1, PYROXD1, RAB27A, RAD17, RAD51D, RAD54B, RALGAPB, RANBP2, RAP1GAP2, RDH14, RFC4, RFX5, RGS3, RHOBTB1, RHOT1, RIBC2, RIOX1, RIOX2, RIPK2,
RLN2, ROBO1, RPL37A, RPP40, RPUSD2, RRP1B, RRS1, RSAD1, RUFY2, RWDD2A, RWDD3, S100PBP, SAC3D1, SACS, SAMM50, SAXO6, SCO2, SEH1L, SEPHS2, SETMAR, SETX, SF3A3, SFXN3, SGF29, SGK3,
SIDT2, SIKE1, SKP2, SLC1A5, SLC24A1, SLC25A12, SLC25A28, SLC33A1, SLC35E2A, SLC35E2B, SLC37A4, SLC38A10, SLF2, SMAD1, SMIM8, SMUG1, SNRPA1, SOWAHC, SOX13, SP100, SPATA7, SPC25, SPDEF, SQLE, SRGAP2,
SRGAP2D, SRSF3, SRSF7, STARD13, STARD7, STAT1, STK10, STK39, STN1, SUOX, SUPT20H, SURF2, SUV39H2, TACC2, TAF11, TARBP1, TASOR, TBC1D16, TBC1D22A, TBC1D2B, TBC1D30, TBC1D31, TBCCD1, TBL1X, TCEA2,
TDP1, TDP2, TDRD3, TDRD7, TERF1, TFB1M, TGFBRAP1, THAP4, THAP7, THBD, THNSL1, THYN1, TIA1, TLE1, TMA16, TMCC1, TMEM177, TMEM187, TMEM243, TNFRSF1A, TNFRSF21, TNS3, TRAF3IP2, TRAF5, TRAPPC11,
TRAPPC12, TRAPPC13, TRIM16, TRIM27, TRIM45, TRIP13, TRMT1L, TRMT61B, TSEN2, TSR3, TSSK2, TTC4, TTI1, TXNRD3, U2SURP, UBE3B, UBL4A, UCHL5, UCP2, UFL1, UNC50, URB2, USP9X, VANGL1, VAV3,
VIPAS39, VPS33B, WDHD1, WDR3, WDR37, WDR5B, WDR70, WDR74, WIPI1, XBP1, XPA, XRCC1, ZBED8, ZBTB14, ZBTB24, ZBTB3, ZC3H14, ZC3H4, ZCCHC2, ZFP64, ZFP69B, ZIC1, ZKSCAN4, ZMYM1, ZMYM3,
ZMYND8, ZNF133, ZNF184, ZNF200, ZNF23, ZNF232, ZNF239, ZNF248, ZNF277, ZNF302, ZNF318, ZNF32, ZNF337, ZNF33B, ZNF354A, ZNF500, ZNF512B, ZNF587B, ZNF623, ZNF7, ZNF75D, ZNF83, ZNF839, ZSCAN16, ZSCAN32,
ZSCAN9, ZXDC

Up in MCF7 cells (405):
ACVR2A, ADIPOR2, ADM, ADNP2, AFF4, AHR, AKAP8L, AKAP9, AKIRIN1, AMD1, AMOTL2, ANKRD12, ARFGEF2, ARHGEF7, ARID1A, ARID4A, ARIH1, ARPP19, ASXL1, ASXL2, ATF3, ATF7IP, ATG12, ATG14, ATP13A3,
ATP6V1G2-DDX39B, ATXN2, AVPI1, BAZ2A, BCL6, BRWD1, BTG1, BTN2A1, CCDC186, CCN1, CCN2, CCNG2, CCNL1, CCNL2, CCNT1, CCNT2, CD55, CDKN2AIP, CEP350, CGA, CGGBP1, CHD1, CHTOP, CLDN1, CLK1,
CLK3, CLK4, CNOT4, COQ10B, CRKL, CTDSP2, CTSK, CTTN, CWC25, CYP1A1, CYP1B1, DAPK3, DCP1A, DDIT3, DDX39B, DDX3X, DDX43, DLX2, DNAJB4, DNAJB9, DUSP1, DUSP10, DUSP3, DUSP4, DUSP8,
EDN1, EDRF1, EED, EFNA1, EFNB2, EGR1, EGR2, EIF1, EIF2AK3, ELF3, ENSA, EP300, EPHA2, EPHA4, ETNK1, EWSR1, FAM193A, FAM193B, FAM53C, FERMT2, FLCN, FNIP1, FOS, FOSL2, FOXJ3,
GAPVD1, GDF15, GEM, GLS, GMEB1, GOLGA4, GPATCH3, GPATCH8, GPRC5A, GRB7, GTF2B, H1-2, H1-6, H2AC11, H2AC12, H2AC13, H2AC15, H2AC16, H2AC17, H2AC18, H2AC19, H2AC25, H2AC4, H2AC7, H2AC8,
H2BC10, H2BC21, H2BC4, H2BC6, H2BC7, H2BC8, H2BC9, H3C1, H3C10, H3C11, H3C12, H3C2, H3C3, H3C4, H3C6, H3C7, H3C8, H4C1, H4C11, H4C12, H4C13, H4C14, H4C15, H4C16, H4C2,
H4C3, H4C4, H4C5, H4C6, H4C8, H4C9, HBP1, HCFC2, HELZ, HIC2, HNRNPA1, HNRNPD, HOXC13, HSF2, ID1, ID2, ID3, IER2, IER5, IGFBP3, IKZF5, IL6, IP6K2, IQCJ-SCHIP1, IRS2,
IST1, ITCH, JMJD6, JUN, JUNB, JUND, KAT6A, KDM3A, KDM5B, KDM6A, KHDC4, KLF10, KLF5, KLF6, KLHL20, KLHL24, KMT2A, KPNA4, KPNA5, LAMTOR3, LDLR, LEMD3, LINS1, LOC441155, LRIG2,
MAFF, MAFG, MAP1LC3B, MAP7D1, MARCHF6, MARCHF7, MCL1, MDM2, MED1, MED13L, MED6, MEF2A, METTL16, MIR22, MIR22HG, MIR612, MIR637, MOK, MORC3, MSL2, MTF2, MXD1, MYLIP, N4BP2L2, NAB2,
NACA, NCALD, NEAT1, NEU1, NF1, NFAT5, NFKBIA, NFYA, NR2C2, NR3C1, NR4A1, NR4A2, NR4A3, NUP58, NXF1, OCLN, OGA, OR2B6, OSER1, OVGP1, OVOL1, OVOL2, PABPN1, PARD6B, PCDH9,
PCIF1, PDP1, PDS5B, PEX13, PHLDA1, PI4K2A, PIAS1, PILRB, PLAGL2, PLK4, PNRC1, POFUT2, POU2F1, PPM1D, PPP1R15A, PPP3R1, PPP4R3A, PRDM10, PRDM2, PRSS22, PSPC1, PTBP2, PTPN21, PUM1, RAPGEF6,
RARG, RASSF1, RBM14-RBM4, RBM15, RBM4, RBM48, RBM5, RC3H1, RC3H2, REL, RGPD3, RGPD4, RGPD5, RGPD6, RGPD8, RGS16, RHOBTB3, RIOK3, RIT1, RLF, RPS6KA5, RSF1, RSL1D1, RSRC2, RSRP1,
RYBP, SAR1A, SAT1, SCAF8, SCHIP1, SEC24A, SERTAD3, SETD2, SF1, SFPQ, SGPP1, SIAH1, SIK1, SIK3, SKIL, SLC19A2, SLC35A2, SLC35F5, SLC38A2, SLC6A6, SMAD7, SNIP1, SNORD84, SNX16, SOCS1,
SOCS5, SON, SOX4, SP1, SPEN, SPRY4, SRSF5, STK17B, STK4, STRN3, STX3, SUN1, SWAP70, SYNJ1, TBC1D15, TCF25, TCF7L2, TENT5A, TET3, TFAP2C, TGFB2, THAP1, THBS1, TIPARP, TMEM87A,
TNFRSF10B, TOB2, TOPORS, TOR1AIP2, TPP1, TRA2A, TRAF4, TSC22D2, TUFT1, TXNIP, TXNL4B, UBAP1, UBE2H, UBR5, UBXN7, VCL, VCPIP1, VCPKMT, VEZF1, VPS11, WAC, WASHC4, WDFY3, WDR26, WEE1,
WSB1, YAF2, YAP1, YPEL5, YRDC, YTHDC1, ZBTB10, ZBTB11, ZBTB17, ZBTB40, ZBTB43, ZC3H11A, ZEB1, ZFP36, ZFX, ZFY, ZMYM2, ZMYM5, ZNF134, ZNF143, ZNF24, ZNF281, ZNF292, ZNF335, ZNF430,
ZNF586, ZNF592, ZNF654, ZNF764, ZYX

Down in PC3 cells (133):
- ANKRA2 (ankyrin repeat family A member 2)
- ANKRD36B (ankyrin repeat domain 36B)
- APEX2 (apurinic/apyrimidinic endodeoxyribonuclease 2)
- ASB13 (ankyrin repeat and SOCS box containing 13)
- AUNIP (aurora kinase A and ninein interacting protein)
- BCL11A (BCL11 transcription factor A)
- BCL7A (BAF chromatin remodeling complex subunit BCL7A)
- BHLHE40 (basic helix-loop-helix family member e40)
- BHLHE41 (basic helix-loop-helix family member e41)
- C7orf25 (chromosome 7 open reading frame 25)
- CBR3 (carbonyl reductase 3)
- CCDC51 (coiled-coil domain containing 51)
- CCNA2 (cyclin A2)
- CDC7 (cell division cycle 7)
- CTC-338M12.4 (uncharacterized LOC101928649)
- CUTC (cutC copper transporter)
- DNAAF2 (dynein axonemal assembly factor 2)
- DUSP11 (dual specificity phosphatase 11)
- DUSP7 (dual specificity phosphatase 7)
- DYNC2LI1 (dynein cytoplasmic 2 light intermediate chain 1)
- EHHADH (enoyl-CoA hydratase and 3-hydroxyacyl CoA dehydrogenase)
- ELOA (elongin A)
- F8A1 (coagulation factor VIII associated 1)
- F8A2 (coagulation factor VIII associated 2)
- F8A3 (coagulation factor VIII associated 3)
- FADD (Fas associated via death domain)
- FAM86B1 (family with sequence similarity 86 member B1 (gene/pseudogene))
- FAM86B2 (family with sequence similarity 86 member B2)
- FAM86C1P (family with sequence similarity 86 member C1, pseudogene)
- FAM86DP (family with sequence similarity 86 member D, pseudogene)
- FAM86FP (family with sequence similarity 86 member F, pseudogene)
- FANCF (FA complementation group F)
- FANCL (FA complementation group L)
- FBXW2 (F-box and WD repeat domain containing 2)
- FPGT (fucose-1-phosphate guanylyltransferase)
- G0S2 (G0/G1 switch 2)
- GEMIN2 (gem nuclear organelle associated protein 2)
- GEMIN4 (gem nuclear organelle associated protein 4)
- GEMIN6 (gem nuclear organelle associated protein 6)
- GLT8D1 (glycosyltransferase 8 domain containing 1)
- GOLGA5 (golgin A5)
- GSPT2 (G1 to S phase transition 2)
- H3-3A (H3.3 histone A)
- H3-3B (H3.3 histone B)
- HILPDA (hypoxia inducible lipid droplet associated)
- HK2 (hexokinase 2)
- HMGA2 (high mobility group AT-hook 2)
- HOXA11 (homeobox A11)
- HPF1 (histone PARylation factor 1)
- HPS6 (HPS6 biogenesis of lysosomal organelles complex 2 subunit 3)
- IFIT1 (interferon induced protein with tetratricopeptide repeats 1)
- IFIT5 (interferon induced protein with tetratricopeptide repeats 5)
- ITPKB (inositol-trisphosphate 3-kinase B)
- JRKL (JRK like)
- KIAA0485
- KNOP1 (lysine rich nucleolar protein 1)
- KRCC1 (lysine rich coiled-coil 1)
- LARP6 (La ribonucleoprotein 6, translational regulator)
- LINC00339 (long independently transcribed non-coding RNA 339)
- LMNB1 (lamin B1)
- MACIR (macrophage immunometabolism regulator)
- MED7 (mediator complex subunit 7)
- METTL13 (methyltransferase 13, eEF1A N-terminus and K55)
- METTL3 (methyltransferase 3, N6-adenosine-methyltransferase complex catalytic subunit)
- MID1 (midline 1)
- MID2 (midline 2)
- MIR4738 (microRNA 4738)
- MRPL58 (mitochondrial ribosomal protein L58)
- MSH6 (mutS homolog 6)
- MTCL2 (microtubule crosslinking factor 2)
- MTMR4 (myotubularin related protein 4)
- MXD3 (MAX dimerization protein 3)
- NMI (N-myc and STAT interactor)
- NSUN5 (NOP2/Sun RNA methyltransferase 5)
- NT5C1B-RDH14 (NT5C1B-RDH14 readthrough)
- NXT1 (nuclear transport factor 2 like export factor 1)
- OSGIN2 (oxidative stress induced growth inhibitor family member 2)
- OXSM (3-oxoacyl-ACP synthase, mitochondrial)
- PAAF1 (proteasomal ATPase associated factor 1)
- PALB2 (partner and localizer of BRCA2)
- PCYOX1L (prenylcysteine oxidase 1 like)
- PDCD2 (programmed cell death 2)
- PELO (pelota mRNA surveillance and ribosome rescue factor)
- PNMA1 (PNMA family member 1)
- POGK (pogo transposable element derived with KRAB domain)
- POP1 (POP1 ribonuclease P/MRP subunit)
- PPARG (peroxisome proliferator activated receptor gamma)
- PPP1R3D (protein phosphatase 1 regulatory subunit 3D)
- PSMA2 (proteasome 20S subunit alpha 2)
- PUS3 (pseudouridine synthase 3)
- RAB27A (RAB27A, member RAS oncogene family)
- RAD54B (RAD54 homolog B)
- RDH14 (retinol dehydrogenase 14)
- RFC4 (replication factor C subunit 4)
- RGS20 (regulator of G protein signaling 20)
- RHOBTB1 (Rho related BTB domain containing 1)
- RIN2 (Ras and Rab interactor 2)
- RIOX1 (ribosomal oxygenase 1)
- RPP40 (ribonuclease P/MRP subunit p40)
- RPUSD2 (RNA pseudouridine synthase domain containing 2)
- RSAD1 (radical S-adenosyl methionine domain containing 1)
- RUFY2 (RUN and FYVE domain containing 2)
- S100PBP (S100P binding protein)
- SAC3D1 (SAC3 domain containing 1)
- SACS (sacsin molecular chaperone)
- SCO2 (synthesis of cytochrome C oxidase 2)
- SEPHS2 (selenophosphate synthetase 2)
- SF3A3 (splicing factor 3a subunit 3)
- SIPA1L1 (signal induced proliferation associated 1 like 1)
- SLC25A28 (solute carrier family 25 member 28)
- SLC33A1 (solute carrier family 33 member 1)
- SMARCAL1 (SNF2 related chromatin remodeling annealing helicase 1)
- SPRY1 (sprouty RTK signaling antagonist 1)
- TASOR (transcription activation suppressor)
- TBCCD1 (TBCC domain containing 1)
- TCEA2 (transcription elongation factor A2)
- TFB1M (transcription factor B1, mitochondrial)
- THAP4 (THAP domain containing 4)
- THAP7 (THAP domain containing 7)
- THYN1 (thymocyte nuclear protein 1)
- TMEM177 (transmembrane protein 177)
- TRIB2 (tribbles pseudokinase 2)
- TYW2 (tRNA wybutosine-synthesizing protein 2)
- U2SURP (U2 snRNP associated SURP domain containing)
- WDR5B (WD repeat domain 5B)
- WNT5A (Wnt family member 5A)
- ZBED8 (zinc finger BED-type containing 8)
- ZFP64 (ZFP64 zinc finger protein)
- ZNF232 (zinc finger protein 232)
- ZNF239 (zinc finger protein 239)
- ZNF248 (zinc finger protein 248)
- ZNF318 (zinc finger protein 318)
- ZNF365 (zinc finger protein 365)

Up in PC3 cells (411):
ABHD17B, ABL2, ABTB2, ACVR2A, ADAMTS1, ADM, ADNP2, ADPRM, AFF4, AHR, AKAP10, AKAP9, AKIP1, AKIRIN1, AMOTL2, ANGPTL4, ANKRD12, AP1G1, AQP3, ARC, AREG, ARFGEF2, ARG2, ARID3B, ARID4A,
ARID4B, ARID5B, ARIH1, ARL14, ATAD2B, ATF2, ATF3, ATF4, ATF7IP, BACH1, BAIAP2, BAMBI, BCL6, BDNF, BIRC3, BMAL1, BMP2, BRAP, BRD2, BTG1, BTG2, C21orf91, C3orf52, CCN1, CCN2,
CCNL1, CCNT2, CD55, CD83, CDK17, CDKN1A, CDKN1C, CDKN2AIP, CEMIP2, CENPC, CEP76, CHIC2, CHMP1B, CITED2, CLCF1, CLK1, CLK4, CNOT4, COQ10B, CREB5, CREBZF, CRISPLD2, CTH, CWC25, CXCR4,
CYLD, CYP1A1, CYP1B1, CYTH2, DDIT3, DDX3X, DLC1, DLX2, DNAJB4, DNAJB9, DTNA, DUSP1, DUSP10, DUSP3, EDN1, EDRF1, EEA1, EFNA1, EFNB2, EGF, EGR1, EGR2, EGR3, ELF1, ELF3,
ELL2, EPHA4, EPHB3, EPPK1, ETNK1, ETS2, EWSR1, FAM110B, FAM53C, FEM1C, FLCN, FLRT3, FNIP1, FOS, FOSB, FOSL2, FOXJ3, FOXO3, FOXO3B, FZD5, GADD45A, GADD45B, GCH1, GEM, GFPT2,
GLIPR1, GOLGA4, GPR176, GPR87, GPRC5A, GTF2B, H1-10, H1-3, H1-4, H1-6, H2AC11, H2AC12, H2AC13, H2AC15, H2AC16, H2AC17, H2AC18, H2AC19, H2AC25, H2AC4, H2AC7, H2AC8, H2BC10, H2BC11, H2BC12L,
H2BC21, H2BC4, H2BC5, H2BC6, H2BC7, H2BC8, H2BC9, H3C1, H3C10, H3C11, H3C12, H3C2, H3C3, H3C4, H3C6, H3C7, H3C8, H4C1, H4C11, H4C12, H4C13, H4C14, H4C15, H4C16, H4C2,
H4C3, H4C4, H4C5, H4C6, H4C8, H4C9, HBEGF, HBP1, HDAC9, HIC2, HMGCS1, HNRNPA1, HNRNPD, HNRNPH3, HRH1, HYMAI, ID2, ID3, ID4, IER5, IFRD1, IKZF5, IL11, IL33R, IL6,
IL6R, ING3, INSIG1, INTS6, IP6K2, IRS2, ITCH, JMJD1C, JUN, JUNB, JUND, KAT6A, KCNJ2, KDM5B, KDM6A, KHDRBS1, KITLG, KLF2, KLF4, KLF5, KLF6, KLHL20, KLHL21, KLHL24, KMO,
KPNA6, LAMTOR3, LINC00597, LINS1, LOC100506403, LOC401317, LOC441155, LRIG2, MAFF, MAFG, MAP1LC3B, MAP3K14, MCL1, MED6, MET, MIS12, MORC3, MT1F, MTF2, MYLIP, NCALD, NCOA3, NEDD4L, NEDD9, NEU1,
NFAT5, NFIL3, NFKBIA, NFYA, NFYB, NR1D2, NR3C1, NR4A1, NR4A2, NUAK2, NUP58, NUP98, NXF1, ODR4, OR2B6, OSER1, PAWR, PCBP2, PDE1C, PELI1, PER1, PEX13, PHACTR4, PIM1, PLAGL2,
PLEKHO2, PLK2, PMAIP1, PNRC1, PNRC2, PPM1D, PPP1R10, PPP1R15A, PPP4R3A, PPP4R3B, PRDM2, PRKAB2, PSPC1, PTBP2, PTBP3, PTGER4, PTGS2, PTHLH, PUM1, RAB30, RABGGTB, RAPGEF6, RASAL2, RASSF1, RBM39,
RBM48, RBM5, REL, RGS16, RHOB, RIF1, RIOK3, RIT1, RLF, RND1, RND3, RNF103, RNMT, RPS28, RSF1, RSRC2, RSRP1, RUNX1, RYBP, SAR1A, SAT1, SCAF8, SCN8A, SEMA3C, SENP5,
SETD2, SFPQ, SFT2D3, SGK1, SH3GL2, SIK1, SIK3, SIRT1, SKIL, SLC19A2, SLC30A1, SLC39A9, SLC3A2, SLC4A7, SLC6A6, SMAD7, SNAI1, SNAI2, SNAPC1, SNIP1, SNORD45A, SNORD45B, SNORD45C, SOCS1, SQSTM1,
SRSF5, SRSF6, SRSF7, STC2, STK17B, STRN3, STX3, STYK1, TENT5C, TEX14, TGFB2, THAP1, TIPARP, TMEM156, TNFAIP3, TNFRSF10B, TNFSF9, TOB1, TOB2, TOGARAM1, TPP1, TRA2A, TRA2B, TSC22D1, TSC22D2,
TSPYL2, TUFT1, TXLNG, TXNIP, UAP1L1, UBE2D1, UBXN7, UGCG, UVRAG, VCPIP1, VCPKMT, WDR33, WDR47, WEE1, YOD1, YRDC, YTHDC1, ZBTB10, ZBTB40, ZBTB43, ZC3H11A, ZCCHC8, ZFP36, ZFX, ZMYM2,
ZMYM5, ZNF134, ZNF136, ZNF264, ZNF335, ZNF350, ZNF394, ZNF586, ZNF654, ZNF669, ZNF764

Compound: lanatoside C
